Organism: Homo sapiens
Source: Enrichr library LINCS L1000 Chem Pert
Set type: genes differentially expressed after treatment with a drug or compound
Resource: https://clue.io/

Up-regulated or higher (57):
- GPC3 (glypican 3)
- FGL2 (fibrinogen like 2)
- SLC4A4 (solute carrier family 4 member 4)
- SCNN1A (sodium channel epithelial 1 subunit alpha)
- RARRES2 (retinoic acid receptor responder 2)
- COLEC12 (collectin subfamily member 12)
- MBD4 (methyl-CpG binding domain 4, DNA glycosylase)
- PNKP (polynucleotide kinase 3'-phosphatase)
- PRKAR2B (protein kinase cAMP-dependent type II regulatory subunit beta)
- SERPINA1 (serpin family A member 1)
- FOSB (FosB proto-oncogene, AP-1 transcription factor subunit)
- CDKN1C (cyclin dependent kinase inhibitor 1C)
- F3 (coagulation factor III, tissue factor)
- HCAR3 (hydroxycarboxylic acid receptor 3)
- TPBG (trophoblast glycoprotein)
- MAGEA3 (MAGE family member A3)
- CYP4B1 (cytochrome P450 family 4 subfamily B member 1)
- UGT2B28 (UDP glucuronosyltransferase family 2 member B28)
- LEPROT (leptin receptor overlapping transcript)
- SCG5 (secretogranin V)
- PPBP (pro-platelet basic protein)
- DEFA4 (defensin alpha 4)
- MAFB (MAF bZIP transcription factor B)
- ZFP36L1 (ZFP36 like 1 zinc finger CCCH-type)
- FABP4 (fatty acid binding protein 4)
- G0S2 (G0/G1 switch 2)
- ARPP19 (cAMP regulated phosphoprotein 19)
- MOK (MOK protein kinase)
- TMT1A (thiol methyltransferase 1A)
- ID1 (inhibitor of DNA binding 1)
- ARG1 (arginase 1)
- SFRP1 (secreted frizzled related protein 1)
- EMP2 (epithelial membrane protein 2)
- MATN2 (matrilin 2)
- P3H2 (prolyl 3-hydroxylase 2)
- COL4A5 (collagen type IV alpha 5 chain)
- STEAP1 (STEAP family member 1)
- FGG (fibrinogen gamma chain)
- EEF1A2 (eukaryotic translation elongation factor 1 alpha 2)
- FASTKD5 (FASTK mitochondrial RNA regulator 5)
- LYN (LYN proto-oncogene, Src family tyrosine kinase)
- TGFBI (transforming growth factor beta induced)
- TSPAN13 (tetraspanin 13)
- EPHX1 (epoxide hydrolase 1)
- PIGB (phosphatidylinositol glycan anchor biosynthesis class B)
- FAS (Fas cell surface death receptor)
- MEIS2 (Meis homeobox 2)
- SHTN1 (shootin 1)
- THBS4 (thrombospondin 4)
- FOLR1 (folate receptor alpha)
- NR2F1 (nuclear receptor subfamily 2 group F member 1)
- TENT5A (terminal nucleotidyltransferase 5A)
- FLRT2 (fibronectin leucine rich transmembrane protein 2)
- METRN (meteorin, glial cell differentiation regulator)
- FGF2 (fibroblast growth factor 2)
- GSTA1 (glutathione S-transferase alpha 1)
- CLEC11A (C-type lectin domain containing 11A)

Down-regulated or lower (30):
- MTERF3 (mitochondrial transcription termination factor 3)
- SATB1 (SATB homeobox 1)
- ZNF22 (zinc finger protein 22)
- PIK3R3 (phosphoinositide-3-kinase regulatory subunit 3)
- RRAS2 (RAS related 2)
- STC1 (stanniocalcin 1)
- PHF20 (PHD finger protein 20)
- MTSS1 (MTSS I-BAR domain containing 1)
- ZNF652 (zinc finger protein 652)
- IL13RA2 (interleukin 13 receptor subunit alpha 2)
- MTDH (metadherin)
- FEZ1 (fasciculation and elongation protein zeta 1)
- PLAC8 (placenta associated 8)
- RRAGD (Ras related GTP binding D)
- CRIM1 (cysteine rich transmembrane BMP regulator 1)
- FXYD5 (FXYD domain containing ion transport regulator 5)
- MYB (MYB proto-oncogene, transcription factor)
- MED13 (mediator complex subunit 13)
- PROM1 (prominin 1)
- PLPP3 (phospholipid phosphatase 3)
- TBP (TATA-box binding protein)
- ZNF146 (zinc finger protein 146)
- RND3 (Rho family GTPase 3)
- CCNF (cyclin F)
- PTPN12 (protein tyrosine phosphatase non-receptor type 12)
- SLC5A6 (solute carrier family 5 member 6)
- COG2 (component of oligomeric golgi complex 2)
- SULF1 (sulfatase 1)
- DKK1 (dickkopf Wnt signaling pathway inhibitor 1)
- AVL9 (AVL9 cell migration associated)

Set: LJP006 SKBR3 3H-BMS-345541-3.33
